Organism: Rattus norvegicus
Source: Enrichr library DrugMatrix
Set type: genes differentially expressed in rat or human cells and tissues after a compound
Resource: https://ntp.niehs.nih.gov/drugmatrix/

Up-regulated or higher (273):
Ldhal1, Swi5, Fkbp1a, Psmc1, Smpd1, Cyp2e1, Cavin3, Pcbp1, Cdc50a, Irf7, Shisa5, Serpina3n, Adi1, Tgm2, Dio1, Fbxo9, Inpp5b, Yme1l1, Parp9, Tfg, Gars1, Proc, Ndufa3, Rrbp1, Irf9,
Ethe1, Pon1, Thada, Ak2, Stradb, Cideb, Psmb9, Atad1, Rraga, Usp18, Hsd17b2, Tnfrsf9, Arf4, Yipf5, Sypl1, Rab11a, Smad5, Sp110, Grn, Hspa8, Ece1, Orm1, Zfp36l1, Cycs, Oas1k,
Slc27a2, Nupr1, Lcat, Hmgn1, C1h19orf12, Cxcl1, Tgoln2, Cyp2c6, Ascc3, Tsc22d1, Copa, Agt, Cdo1, Hp, Upb1, Csad, CES5, Slc34a2, Pgam1, Rpl39, Slc10a1, Akr7a3, Mdh2, Gys2, Pck1,
Fth1, Sdhb, Atp6ap2, Tdrd7, Ssr3, Atp5mc2, Uqcrc2, Lamp2, Shfl, Ifit1, Dpp4, Degs1, Trim5, Trex1, Abcc2, Cfi, Oasl, Serpind1, Spats2l, Fam111a, Copb2, Agrn, Psme2, Cyp4f6, Acp2,
Scp2, Fabp2, Apoc1, Cmpk1, Gck, Psmb3, Dhrs3, Calm3, Pts, Pnpt1, Jade1, Ibsp, Pdia3, Lgals3bp, Hmga2, Apoa1, Anpep, Sec23b, Abcb11, Dpagt1, Plac8, Ctsc, Enpp2, C13h1orf115, Slc37a4,
Serping1, Cyp2c22, Pigr, Etnk1, Mgat1, Scarb1, Dstn, Vtn, Wbp1l, Gstm1, Fbp1, Cebpa, Slc22a1, Kti12, Hao2, Rdh16, Herpud1, G3bp2, Stat3, Cltc, Rack1, Rheb, Ifit3, Dgat2, Trappc1,
Stat2, Cyp3a23-3a1, Abhd17c, Cxcl10, Map2k1, Psmd2, Tmed10, Cdv3l1, Oas1b, Slc2a2, Ca3, Sumo3, Pklr, Atp5pb, Xylb, Qprt, Slc16a1, Isca2, Hadh, Gnpnat1, Nipsnap3a, LOC302085, A2m, Cldn3, Cpt1a,
Eci3, Nnt, Fabp7, Sult1e1, Serpina3m, Fndc3b, Tmed9, Hsd3b7, Txn1, Kynu, Acadl, LOC120101643, Acsl1, Spcs3, Gucy1b2, Nqo1, Hmox1, Sec22b, Irgm, Bri3, Cxcl11, Acaca, Gc, Cox5a, Sert1,
Stt3b, Maob, Isyna1, Cidea, Secisbp2l, Emc3, RGD1309362, Arl8b, Etf1, Cnp, Rps20, Tubb4b, Ldha, Cyp2c11, Apol9a, Rsad2, Rpl6, Cib1, Tmem50a, Cxcl9, Slc22a18, Rpl10, Cmpk2, Acaa1b, Helz2,
Lyplal1, Hprt1, Apoa2, Map2k5, C4bpb, Gclm, Cyp7a1, Tap1, Ube2b, Gk, Abhd2, Mgat4b, Glul, Stat1, Pnpla2, Tspan31, P4hb, Ccdc47, Dnpep, RGD1561181, Pdia4, Prkd3, F10, Ube2l6, Cyp17a1,
Prdx1, LOC100910973, Chmp5, Srsf5, Cmtr1, Uso1, Sptbn1, Ifit2, C2, Serpina3c, Acox2, Atp5f1c, Calm2, Cdc42, Asgr2, Pxmp4, Crem, Samd9, HSD3B, Dpyd, Rnase4, Rnf114, Slc38a2

Down-regulated or lower (327):
Acaa2, Acadvl, Acly, Acsl4, Acta2, Acy1, Adh1c, Adprs, Adtrp, Ahcy, Aif1, Akr1a1, Akr1c14, Akr1d1, Alas2, Alb, Alcam, Aldh3a2, Anapc11, Ankrd13c, Aox1, Apoa5, Apoe, Arf5, Aspg,
Tat, Atp5f1a, Atp5mc3, Atp5mf, Atp5po, Atp6v0b, Avpr1a, Baat, Banf1, Bckdhb, Bkgd, Bmal1, Bola1, Bola3, Btf3, C18h18orf32, C1qa, C1qb, C1qc, C3, Canx, Capn15, Cbs, Ccdc126, Ccdc80,
Ccl6, Cd14, Cd302, Cd74, Cdip1, Cdk1, Cept1, Ces1c, Ces1e, Chchd3, Chpt1, Chst10, Cisd1, Clk4, Clpx, Clu, Cmbl, Cnot8, Comt, Cops9, Cp, Cpeb4, Cpq, Creg1, Crot,
Csrp1, Cth, Ctla2a, Cxcl12, Cyp1a2, Cyp2a2, Dcxr, Ddc, Depp1, Dhtkd1, Dnajc15, Dnase1l3, Dpys, Dram2, Dus1l, Eef1b2, Ehhadh, Eif4a1, Eif5, Ephx1, Ephx2, Esd, Etfb, F5, Fabp1,
Fads2, Fahd2a, Fam162a, Fasn, Fcna, Fdft1, Fetub, Fmo5, Ftcd, Furin, G0s2, G6pc1, Galnt11, Gamt, Gclc, Gda, Ghdc, Glod5, Gls2, Glyatl2, Gnmt, Grhpr, Grpel1, Gsta3, Guk1,
Haao, Hacd2, Hacl1, Hal, Hebp1, Hnrnpk, Hrg, Hsd17b10, Hsd17b6, Hspe1, Iah1, Idi1, Igfbp3, Il1rap, Il33, Inmt, Insig2, Itih4, Itpa, Kank1, Kcna2, Khk, Kmo, Lamtor1, Lamtor2,
Ldhd, Lias, Lipc, Lrp1, Lrpap1, Ltap1, Macrod1, Marchf6, Mat1a, Mbl1, Mgmt, Mgst1, Micos10, Mif, Mogs, Mpnd, Mpst, Mrfap1, Mrpl16, Mrpl42, Mrpl9, Mrps23, Mrps35, Mrps5, Mrps7,
Msmo1, Msrb1, Mtarc1, Mtarc2, Mvk, Myh9, Naxd, Naxe, Ndufa5, Ndufaf8, Ndufb10, Ndufb8, Ndufs2, Nfe2l2, Nipsnap1, Nlgn2, Nme2, Npc2, Nptxr, Nr0b2, Nr1h3, Nrep, Ntmt1, Nubp1, Nudt4,
Osgin1, Otc, Pacc1, Papss2, Pbld1, Pccb, Pecr, Pemt, Pex5, Pfdn1, Pfdn5, Pgap6, Pgk1, Phb2, Phlda3, Pkdcc, Plaat3, Plg, Pmpca, Pmvk, Pnrc1, Pop5, Popdc2, Ppdpf, Ppp1r3c,
Prdx4, Prelid1, Prodh1, Prodh2, Prph, Psmb7, Psmc2, Puf60, Pxmp2, Pyroxd2, Rab17, Rab5if, Ran, Rarres2, Rbbp7, Rbp1, Rcbtb2, Rcl1, Rdh7, Reln, Retsat, Rexo2, RGD1564906, RGD1565157, Rida,
Rmnd5a, Rnaset2, Rnf128, Rnls, Rpl10a, Rpl12, Rpl23, Rpl29, Rpl32, Rpl35a, Rps10, Rps11, Rps15, Rps17, Rps19, Rps3a, Rps5, Rps6, Rps8, RT1-Da, S100a16, Sc5d, Sccpdh, Selenbp1, Selenof,
Selenop, Septin9, Serbp1, Serpina10, Shmt2, Slc22a7, Slc25a25, Slc38a3, Slc6a13, Snrnp25, Snw1, Snx3, Spp2, Srd5a1, Srsf11, Ssna1, Stac3, Stard10, Stmn1, Stmp1, SULT1C1, Sult2a1, Tacr1, Tbca, Tcp1,
Timm10, Timm13, Timm8a1, Tm4sf4, Tmem176a, Tmem205, Tmem223, Tmem254, Tmem256, Tmpo, Tsku, Tst, Tubb5, Txndc15, Txnip, Tyrobp, UGT1A6, Ugt2b15, Uqcc2, Uqcrh, Urah, Urod, Vegfa, Vps51, Wfdc2,
Zfyve21, Znrf1

Gene list: Fludrocortisone Acetate-125 mg/kg in CMC-Rat-Liver-1d
